Experiment: MYC KD MOUSE GSE30323 CREEDSID GENE 2609 DOWN
Species: Mus musculus (genes given as human orthologs)
Database: ChEA3 benchmark signatures
Content: genes that go down after a single transcription factor is knocked out, knocked down or overexpressed (GEO study)

Genes (229):
ABLIM3 ACOT7 ADAMTSL3 ADCY7 ADCYAP1R1 ADH7 ALCAM ALDH1L2 ANGPTL2 ANKRD37 AQP1 ARSJ AS3MT ASNS ASPM ASS1 ATF3 BACH2 BASP1 BBS12 BCAT1 BLM CADM4 CCK CCN3
CCN4 CCNE2 CD24 CDC42EP3 CDC6 CDCA7L CDSN CELA1 CENPE CENPF CEP55 CERS4 CGREF1 CHAC1 CHST15 CNN1 CRIP1 CSPG4 CSRNP1 CTHRC1 DACT1 DDIAS DEPDC1 DKC1 DKK2
DPEP1 DPYSL3 DUSP4 DUSP5 DYNAP DYRK3 EGR1 EGR2 ELFN1 ELOVL4 EMP2 ENO3 EREG EVA1B EXO1 FABP5 FABP7 FAM111A FAM131B FANCB FHL1 FLNB FLRT2 FOXP2 FXYD5
G2E3 GDF15 GDNF GJB4 GNAI1 GNB4 GPR153 GPT2 GREM2 GSR GSTA1 GSTA2 HACD4 HAUS6 HBEGF HCK HELLS HES1 HEY2 HMGA2 HMGB3 HTRA1 IFRD1 IFRD2 IGSF11
IL11 IL15 IL33R IPO7 ITGA6 ITPR3 ITPRIP IVNS1ABP KCNC2 KCNK2 KCNK6 KCNN4 KCTD15 KHDRBS3 KIF11 KIF23 KIF26B KLF5 KNL1 KRT7 LAMA2 LAMA4 LANCL2 LANCL3 LCE1F
LMO1 LMO7 LPAR4 LPIN3 LRP8 LRRC8C LSM2 MAMDC2 MAP2 MAP6 MCM2 MEX3B MIR17HG MKI67 MLH3 MMP13 MND1 MSN MTHFD2 MYBL2 MYC MYO1B NAALAD2 NAP1L2 NCAM1
NCAPG NCAPG2 NGEF NIPAL1 NOCT NOSTRIN NOX4 NPY1R PBK PCDH18 PCK2 PDLIM4 PGAP4 PHGDH PLAC8 PLK4 PMAIP1 POLR3G POSTN PPBP PPID PPP1R1A PRELID2 PSAT1 PTGS2
RAC3 RAD18 RIPOR2 RLF RNF128 RPS6KA4 RRAD SACS SCHIP1 SELP SERPINB2 SERPING1 SHCBP1 SINHCAF SLC16A3 SLC17A6 SLC25A13 SLC39A10 SLC7A5 SLCO4A1 SLIT3 SMARCA1 SMC2 SMC4 SMCO4
SMOC2 SNHG3 SP8 SVIP TAGLN TEC TENT5A TES TFRC TGFBI TGIF1 THY1 TLL1 TM4SF1 TMEM47 TNC TNFRSF11B TRIB3 TRO TSLP TSPAN2 TUBB2B UBE2C UHRF1 UNC5C
USP1 VLDLR WDR74 WNK3
